(+/-)-catechin-4255
Homo sapiens, Harmonizome dataset CMAP Signatures of Differentially Expressed Genes for Small Molecules

Set type: small molecule perturbation
Association: gene-small molecule associations by differential expression of gene following small molecule perturbation
Measurement: gene expression by microarray

Increased expression (100):
- MR1 (major histocompatibility complex, class I-related)
- PAX5 (paired box 5)
- HABP2 (hyaluronan binding protein 2)
- ZNF141 (zinc finger protein 141)
- AOC3 (amine oxidase copper containing 3)
- PODXL2 (podocalyxin like 2)
- RETN (resistin)
- GPR63 (G protein-coupled receptor 63)
- FAXDC2 (fatty acid hydroxylase domain containing 2)
- CADM1 (cell adhesion molecule 1)
- EDN3 (endothelin 3)
- PKNOX2 (PBX/knotted 1 homeobox 2)
- MORN1 (MORN repeat containing 1)
- HEG1 (heart development protein with EGF like domains 1)
- FGB (fibrinogen beta chain)
- CXXC4 (CXXC finger protein 4)
- SAFB (scaffold attachment factor B)
- ARNT (aryl hydrocarbon receptor nuclear translocator)
- KAT6A (lysine acetyltransferase 6A)
- ATP2C2 (ATPase secretory pathway Ca2+ transporting 2)
- CDKL1 (cyclin dependent kinase like 1)
- CTNS (cystinosin, lysosomal cystine transporter)
- EFR3B (EFR3 homolog B)
- TNIK (TRAF2 and NCK interacting kinase)
- ZNF219 (zinc finger protein 219)
- DDX11 (DEAD/H-box helicase 11)
- FAM149A (family with sequence similarity 149 member A)
- CORO1B (coronin 1B)
- BGN (biglycan)
- GNG7 (G protein subunit gamma 7)
- NUP54 (nucleoporin 54)
- ITIH2 (inter-alpha-trypsin inhibitor heavy chain 2)
- THSD4 (thrombospondin type 1 domain containing 4)
- CD53 (CD53 molecule)
- STMN3 (stathmin 3)
- CNTNAP2 (contactin associated protein 2)
- COL4A6 (collagen type IV alpha 6 chain)
- SLCO1C1 (solute carrier organic anion transporter family member 1C1)
- ARK2N (arkadia (RNF111) N-terminal like PKA signaling regulator 2N)
- IL36G (interleukin 36 gamma)
- CLTB (clathrin light chain B)
- EXOSC2 (exosome component 2)
- SIT1 (signaling threshold regulating transmembrane adaptor 1)
- DSCAM (DS cell adhesion molecule)
- KIF25 (kinesin family member 25)
- CFAP74 (cilia and flagella associated protein 74)
- TRPC1 (transient receptor potential cation channel subfamily C member 1)
- EDNRA (endothelin receptor type A)
- ALOXE3 (arachidonate epidermal lipoxygenase 3)
- ZFP36L1 (ZFP36 like 1 zinc finger CCCH-type)
- CORO2B (coronin 2B)
- BACH1 (BTB domain and CNC homolog 1)
- GAL3ST4 (galactose-3-O-sulfotransferase 4)
- WDR62 (WD repeat domain 62)
- MMP16 (matrix metallopeptidase 16)
- VPREB1 (V-set pre-B cell surrogate light chain 1)
- OR2J2 (olfactory receptor family 2 subfamily J member 2)
- CNTN5 (contactin 5)
- ZNF688 (zinc finger protein 688)
- NNAT (neuronatin)
- KRT32 (keratin 32)
- PKP4 (plakophilin 4)
- FGFR2 (fibroblast growth factor receptor 2)
- ACTN3 (actinin alpha 3)
- ADGRB3 (adhesion G protein-coupled receptor B3)
- CDC14A (cell division cycle 14A)
- TEX13A (testis expressed 13A)
- CYSLTR1 (cysteinyl leukotriene receptor 1)
- BTBD18 (BTB domain containing 18)
- LAMB4 (laminin subunit beta 4)
- C11orf21 (chromosome 11 open reading frame 21)
- IGLJ3 (immunoglobulin lambda joining 3)
- NR1H4 (nuclear receptor subfamily 1 group H member 4)
- DTNA (dystrobrevin alpha)
- TENM1 (teneurin transmembrane protein 1)
- TSPAN2 (tetraspanin 2)
- SAYSD1 (SAYSVFN motif domain containing 1)
- SPARCL1 (SPARC like 1)
- BAAT (bile acid-CoA:amino acid N-acyltransferase)
- IPO8 (importin 8)
- PLXDC1 (plexin domain containing 1)
- CCDC57 (coiled-coil domain containing 57)
- MADCAM1 (mucosal vascular addressin cell adhesion molecule 1)
- PTGIR (prostaglandin I2 receptor)
- IRF5 (interferon regulatory factor 5)
- RIN3 (Ras and Rab interactor 3)
- DNMT3A (DNA methyltransferase 3 alpha)
- PLEKHF1 (pleckstrin homology and FYVE domain containing 1)
- ZFHX2 (zinc finger homeobox 2)
- PREX2 (phosphatidylinositol-3,4,5-trisphosphate dependent Rac exchange factor 2)
- MBL2 (mannose binding lectin 2)
- TLK1 (tousled like kinase 1)
- DGKE (diacylglycerol kinase epsilon)
- INE1 (inactivation escape 1)
- BORCS6 (BLOC-1 related complex subunit 6)
- SRGAP3 (SLIT-ROBO Rho GTPase activating protein 3)
- MYO9B (myosin IXB)
- TRD (T cell receptor delta locus)
- HROB (homologous recombination factor with OB-fold)
- SOCS3 (suppressor of cytokine signaling 3)

Decreased expression (95):
H2BC17, CCDC85C, PKD1L1-AS1, MYH15, GRM4, IMPG1, S100A3, CELP, TMEM212, LTC4S, CRLF1, LLPH, PRKG2, GNL3LP1, CCP110, OR10H1, ANXA2P1, DDN, ADGRB2, LMO7, NDP, CDC42BPB, NOTCH4, ZNF675, SCUBE3,
CDH10, FGF20, STRN, CLEC2B, PTPRS, GLS2, VGF, ALOX12, SLCO1B1, WNT1, RAC3, RAB3A, IER3IP1, MAB21L4, PHEX, TRMT2A, ZBTB22, MBTPS2, RFPL1, MYO15A, ZNF749, CASP5, ADAM2, CAMKMT, FARP2,
RNF125, HINFP, TBKBP1, PLSCR2, H2AC15, LRRC61, SIX3, SSBP3, ADAM23, DMTN, ZNF480, ZNF140, LRRC37A4P, PRSS50, GPR75, ANGPT4, BBC3, ENOX1, CNGB3, HIVEP3, CXCR2, SCEL, TOM1, IL2, PIP,
STEAP4, MTERF4, STAG3L4, PMCH, CASS4, FBXL15, LOC729164, QSER1, RSPH14, KLHL25, KANSL3, SYNGR3, CPPED1, MBL1P, SLC3A1, CIDEC, GABRP, CCT6B, LENEP, CFAP45
